Organism: Homo sapiens
Source: Enrichr library LINCS L1000 Chem Pert
Set type: genes differentially expressed after treatment with a drug or compound
Resource: https://clue.io/

Up-regulated or higher (84):
AOX1, APOBEC3A, ARID4B, ASCL1, ATN1, BAIAP3, BMAL1, CCDC15, CCKAR, CCKBR, CCND2, CEP76, CFAP68, CLCNKB, COCH, COX7A2, COX7B, CRBN, CTSE, CUL4B, CYP1A2, DECR1, DTNA, ETV2, FBXO9,
FOSL1, GNG5, GRK6, GSAP, HAVCR1, HEATR1, HTR3A, HTR5A, IGF1R, IL16, INTS9, IPO9, ITGA4, KAT6B, KAZN, KDELR2, KDM4A, KRT85, LHFPL6, LIN7A, LOC100508797, MLEC, MRPL15, MTCL1, NCR1,
NPAS2, NPHS1, NTRK2, OGFOD1, OR1D2, PAGR1, PARD3, PATJ, PIP, PIP4K2A, POLR2I, POU3F2, PPP1CA, PPP1R14B, PPP2R5B, PPP2R5D, PRPF18, PSMD10, PWP1, SFI1, SULT1E1, TAF4, TBC1D1, TEAD3, TGM1,
TGM2, TJAP1, TLK1, TM4SF1, TNFAIP8, UBR7, ZNF783, ZNF821, ZNHIT2

Down-regulated or lower (55):
- BID (BH3 interacting domain death agonist)
- ZNF862 (zinc finger protein 862)
- CHD7 (chromodomain helicase DNA binding protein 7)
- HKDC1 (hexokinase domain containing 1)
- PLPP1 (phospholipid phosphatase 1)
- ASGR2 (asialoglycoprotein receptor 2)
- CD7 (CD7 molecule)
- DEPDC5 (DEP domain containing 5, GATOR1 subcomplex subunit)
- BRD3 (bromodomain containing 3)
- SQOR (sulfide quinone oxidoreductase)
- CHN2 (chimerin 2)
- LDLRAD4 (low density lipoprotein receptor class A domain containing 4)
- DOCK5 (dedicator of cytokinesis 5)
- BMP7 (bone morphogenetic protein 7)
- CAMK1G (calcium/calmodulin dependent protein kinase IG)
- HADHA (hydroxyacyl-CoA dehydrogenase trifunctional multienzyme complex subunit alpha)
- DKC1 (dyskerin pseudouridine synthase 1)
- FOXJ3 (forkhead box J3)
- CYP1A1 (cytochrome P450 family 1 subfamily A member 1)
- ATP6V0A2 (ATPase H+ transporting V0 subunit a2)
- BBX (BBX high mobility group box domain containing)
- ATXN7L1 (ataxin 7 like 1)
- IKBKE (inhibitor of nuclear factor kappa B kinase subunit epsilon)
- EOGT (EGF domain specific O-linked N-acetylglucosamine transferase)
- ABCA5 (ATP binding cassette subfamily A member 5)
- CCL18 (C-C motif chemokine ligand 18)
- DHX29 (DExH-box helicase 29)
- CHPF2 (chondroitin polymerizing factor 2)
- APOOL (apolipoprotein O like)
- PPP1R17 (protein phosphatase 1 regulatory subunit 17)
- H4C4 (H4 clustered histone 4)
- H3C11 (H3 clustered histone 11)
- ATP2B4 (ATPase plasma membrane Ca2+ transporting 4)
- CCDC40 (coiled-coil domain 40 molecular ruler complex subunit)
- HCG4 (HLA complex group 4)
- ATXN2L (ataxin 2 like)
- FASN (fatty acid synthase)
- ASMT (acetylserotonin O-methyltransferase)
- ZNF814 (zinc finger protein 814)
- FIRRM (FIGNL1 interacting regulator of recombination and mitosis)
- CRYAB (crystallin alpha B)
- CDKN2D (cyclin dependent kinase inhibitor 2D)
- DERA (deoxyribose-phosphate aldolase)
- CIB2 (calcium and integrin binding family member 2)
- CAPRIN2 (caprin family member 2)
- CAMK1D (calcium/calmodulin dependent protein kinase ID)
- CCHCR1 (coiled-coil alpha-helical rod protein 1)
- ECHDC1 (ethylmalonyl-CoA decarboxylase 1)
- CCDC33 (coiled-coil domain containing 33)
- HCG4B (HLA complex group 4B)
- BRD4 (bromodomain containing 4)
- AGA (aspartylglucosaminidase)
- DOT1L (DOT1 like histone lysine methyltransferase)
- CPLANE1 (ciliogenesis and planar polarity effector complex subunit 1)
- ABLIM1 (actin binding LIM protein 1)

Set: CPC009 HA1E 6H-clopidogrel-10.0
